Organism: Homo sapiens
Source: DSigDB
Evidence: expression signature from Connectivity Map microarrays

Down in HL60 cells (1):
LINC00273

Up in MCF7 cells (1):
- IFIT1 (interferon induced protein with tetratricopeptide repeats 1)

Compound: pargyline
